Organism: Homo sapiens
Source: Enrichr library Proteomics Drug Atlas 2023
Set type: proteins whose abundance changes after treatment with a compound
Resource: https://www.nature.com/articles/s41587-022-01539-0

Up-regulated or higher (148):
- CYP4V2 (cytochrome P450 family 4 subfamily V member 2)
- VSIR (V-set immunoregulatory receptor)
- OS9 (OS9 endoplasmic reticulum lectin)
- PSIP1 (PC4 and SRSF1 interacting protein 1)
- PLEKHG5 (pleckstrin homology and RhoGEF domain containing G5)
- ATXN7L2 (ataxin 7 like 2)
- CYP4F11 (cytochrome P450 family 4 subfamily F member 11)
- ATF6B (activating transcription factor 6 beta)
- SLC22A23 (solute carrier family 22 member 23)
- SFT2D3 (SFT2 domain containing 3)
- ALKBH3 (alkB homolog 3, alpha-ketoglutarate dependent dioxygenase)
- CCDC158 (coiled-coil domain containing 158)
- CNTRL (centriolin)
- MEGF6 (multiple EGF like domains 6)
- CLIC3 (CLIC family member 3)
- CBY1 (chibby 1, beta catenin antagonist)
- SEC24D (SEC24 homolog D, COPII component)
- F5 (coagulation factor V)
- SEL1L3 (SEL1L family member 3)
- TMEM185B (transmembrane protein 185B)
- BTBD3 (BTB domain containing 3)
- SGSH (N-sulfoglucosamine sulfohydrolase)
- PFN2 (profilin 2)
- TMEM160 (transmembrane protein 160)
- CMTM4 (CKLF like MARVEL transmembrane domain containing 4)
- ADGRG1 (adhesion G protein-coupled receptor G1)
- LAMC2 (laminin subunit gamma 2)
- MYH13 (myosin heavy chain 13)
- COQ9 (coenzyme Q9)
- GJC1 (gap junction protein gamma 1)
- TMEM98 (transmembrane protein 98)
- H1-4 (H1.4 linker histone, cluster member)
- SESN2 (sestrin 2)
- DCAKD (dephospho-CoA kinase domain containing)
- TIMP3 (TIMP metallopeptidase inhibitor 3)
- PRNP (prion protein (Kanno blood group))
- SFXN5 (sideroflexin 5)
- SLFN5 (schlafen family member 5)
- HSPA5 (heat shock protein family A (Hsp70) member 5)
- MYRF (myelin regulatory factor)
- SKIL (SKI like proto-oncogene)
- WARS2 (tryptophanyl tRNA synthetase 2, mitochondrial)
- NIBAN1 (niban apoptosis regulator 1)
- SERPINB8 (serpin family B member 8)
- ATP9A (ATPase phospholipid transporting 9A)
- STC2 (stanniocalcin 2)
- ALDH3B1 (aldehyde dehydrogenase 3 family member B1)
- HSPA13 (heat shock protein family A (Hsp70) member 13)
- RIOK3 (RIO kinase 3)
- ENTPD6 (ectonucleoside triphosphate diphosphohydrolase 6)
- UPP1 (uridine phosphorylase 1)
- CHPF (chondroitin polymerizing factor)
- CEBPB (CCAAT enhancer binding protein beta)
- HID1 (HID1 domain containing)
- PCK2 (phosphoenolpyruvate carboxykinase 2, mitochondrial)
- GALNT3 (polypeptide N-acetylgalactosaminyltransferase 3)
- SLC30A1 (solute carrier family 30 member 1)
- RNF170 (ring finger protein 170)
- MRPL30 (mitochondrial ribosomal protein L30)
- SERINC5 (serine incorporator 5)
- FGGY (FGGY carbohydrate kinase domain containing)
- IGFBP6 (insulin like growth factor binding protein 6)
- SEC11C (SEC11 homolog C, signal peptidase complex subunit)
- ZNF526 (zinc finger protein 526)
- RFFL (ring finger and FYVE like domain containing E3 ubiquitin protein ligase)
- KDELR1 (KDEL endoplasmic reticulum protein retention receptor 1)
- SLC35B3 (solute carrier family 35 member B3)
- TRIB3 (tribbles pseudokinase 3)
- PPP2R5C (protein phosphatase 2 regulatory subunit B'gamma)
- LMAN2 (lectin, mannose binding 2)
- PIGL (phosphatidylinositol glycan anchor biosynthesis class L)
- ECHDC3 (enoyl-CoA hydratase domain containing 3)
- BAD (BCL2 associated agonist of cell death)
- PLIN2 (perilipin 2)
- ABHD4 (abhydrolase domain containing 4, N-acyl phospholipase B)
- NUCB2 (nucleobindin 2)
- CDC42SE2 (CDC42 small effector 2)
- PBXIP1 (PBX homeobox interacting protein 1)
- HYOU1 (hypoxia up-regulated 1)
- MRPL57 (mitochondrial ribosomal protein L57)
- IFRD1 (interferon related developmental regulator 1)
- TMEM87B (transmembrane protein 87B)
- ELOF1 (elongation factor 1)
- ZNF12 (zinc finger protein 12)
- KLHL24 (kelch like family member 24)
- ABHD5 (abhydrolase domain containing 5, lysophosphatidic acid acyltransferase)
- ZBED6 (zinc finger BED-type containing 6)
- RNASE4 (ribonuclease A family member 4)
- PPP1R11 (protein phosphatase 1 regulatory inhibitor subunit 11)
- FGFR2 (fibroblast growth factor receptor 2)
- HMOX1 (heme oxygenase 1)
- SLC7A11 (solute carrier family 7 member 11)
- NR1H2 (nuclear receptor subfamily 1 group H member 2)
- DNAH6 (dynein axonemal heavy chain 6)
- SLC38A2 (solute carrier family 38 member 2)
- AGAP2 (ArfGAP with GTPase domain, ankyrin repeat and PH domain 2)
- SLC39A7 (solute carrier family 39 member 7)
- CASP10 (caspase 10)
- NDST2 (N-deacetylase and N-sulfotransferase 2)
- TNFRSF21 (TNF receptor superfamily member 21)
- CDPF1 (cysteine rich DPF motif domain containing 1)
- SYPL1 (synaptophysin like 1)
- PRELID3B (PRELI domain containing 3B)
- FTH1 (ferritin heavy chain 1)
- ALDH1L1 (aldehyde dehydrogenase 1 family member L1)
- NAXD (NAD(P)HX dehydratase)
- DENND2D (DENN domain containing 2D)
- ABLIM3 (actin binding LIM protein family member 3)
- PNPLA2 (patatin like domain 2, triacylglycerol lipase)
- SLC16A7 (solute carrier family 16 member 7)
- SREBF2 (sterol regulatory element binding transcription factor 2)
- PET100 (PET100 cytochrome c oxidase chaperone)
- TNFRSF12A (TNF receptor superfamily member 12A)
- WWC2 (WW and C2 domain containing 2)
- PPP1R3D (protein phosphatase 1 regulatory subunit 3D)
- ADAMTS7 (ADAM metallopeptidase with thrombospondin type 1 motif 7)
- ZFP62 (ZFP62 zinc finger protein)
- PDCD4 (programmed cell death 4)
- TMEM39B (transmembrane protein 39B)
- ZNF460 (zinc finger protein 460)
- PYGM (glycogen phosphorylase, muscle associated)
- CRELD2 (CRELD disulfide isomerase 2)
- UBIAD1 (UbiA prenyltransferase domain containing 1)
- CHAC1 (ChaC glutathione specific gamma-glutamylcyclotransferase 1)
- MAGT1 (magnesium transporter 1)
- SIGIRR (single Ig and TIR domain containing)
- PLSCR3 (phospholipid scramblase 3)
- MT2A (metallothionein 2A)
- B4GALT3 (beta-1,4-galactosyltransferase 3)
- SLC39A14 (solute carrier family 39 member 14)
- ABCD4 (ATP binding cassette subfamily D member 4)
- ZNF146 (zinc finger protein 146)
- PRELID1 (PRELI domain containing 1)
- KAT14 (lysine acetyltransferase 14)
- RNF7 (ring finger protein 7)
- KIAA1191 (KIAA1191)
- CREB3L2 (cAMP responsive element binding protein 3 like 2)
- IDUA (alpha-L-iduronidase)
- ABCC2 (ATP binding cassette subfamily C member 2)
- LPIN1 (lipin 1)
- H1-0 (H1.0 linker histone)
- MSLN (mesothelin)
- SIL1 (SIL1 nucleotide exchange factor)
- ITGA6 (integrin subunit alpha 6)
- ADCK5 (aarF domain containing kinase 5)
- LAMP1 (lysosome associated membrane protein 1)
- TYK2 (tyrosine kinase 2)
- ERVMER34-1 (endogenous retrovirus group MER34 member 1, envelope)

Down-regulated or lower (145):
- ABHD2 (abhydrolase domain containing 2, acylglycerol lipase)
- ABTB1 (ankyrin repeat and BTB domain containing 1)
- ADAM19 (ADAM metallopeptidase domain 19)
- ADGRG6 (adhesion G protein-coupled receptor G6)
- AGPAT4 (1-acylglycerol-3-phosphate O-acyltransferase 4)
- ALDH1L2 (aldehyde dehydrogenase 1 family member L2)
- ALG12 (ALG12 alpha-1,6-mannosyltransferase)
- AMZ2 (archaelysin family metallopeptidase 2)
- AREG (amphiregulin)
- ARSK (arylsulfatase family member K)
- ASPM (assembly factor for spindle microtubules)
- ATP5F1D (ATP synthase F1 subunit delta)
- AXIN2 (axin 2)
- CASKIN1 (CASK interacting protein 1)
- CCDC170 (coiled-coil domain containing 170)
- CCDC85C (coiled-coil domain containing 85C)
- CDC6 (cell division cycle 6)
- CKS2 (CDC28 protein kinase regulatory subunit 2)
- CLCN2 (chloride voltage-gated channel 2)
- CLNS1A (chloride nucleotide-sensitive channel 1A)
- CMIP (c-Maf inducing protein)
- COL6A6 (collagen type VI alpha 6 chain)
- COMMD2 (COMM domain containing 2)
- COQ4 (coenzyme Q4)
- CXCL16 (C-X-C motif chemokine ligand 16)
- DEGS1 (delta 4-desaturase, sphingolipid 1)
- DKK1 (dickkopf Wnt signaling pathway inhibitor 1)
- DPY19L1 (dpy-19 like C-mannosyltransferase 1)
- DUS4L (dihydrouridine synthase 4 like)
- EEF1A1 (eukaryotic translation elongation factor 1 alpha 1)
- EIF4EBP1 (eukaryotic translation initiation factor 4E binding protein 1)
- ENDOG (endonuclease G)
- ENTPD4 (ectonucleoside triphosphate diphosphohydrolase 4)
- FAAH2 (fatty acid amide hydrolase 2)
- FAR1 (fatty acyl-CoA reductase 1)
- FAR2 (fatty acyl-CoA reductase 2)
- GALNT5 (polypeptide N-acetylgalactosaminyltransferase 5)
- GHITM (growth hormone inducible transmembrane protein)
- GPAT2 (glycerol-3-phosphate acyltransferase 2, mitochondrial)
- HAS3 (hyaluronan synthase 3)
- HECW2 (HECT, C2 and WW domain containing E3 ubiquitin protein ligase 2)
- HEXIM2 (HEXIM P-TEFb complex subunit 2)
- HOXB4 (homeobox B4)
- IFI30 (IFI30 lysosomal thiol reductase)
- IFNAR1 (interferon alpha and beta receptor subunit 1)
- IL17RB (interleukin 17 receptor B)
- ITPRIPL2 (ITPRIP like 2)
- KMT2B (lysine methyltransferase 2B)
- KSR2 (kinase suppressor of ras 2)
- LMBRD1 (LMBR1 domain containing 1)
- LMOD1 (leiomodin 1)
- LONP2 (lon peptidase 2, peroxisomal)
- LRP10 (LDL receptor related protein 10)
- LRRC45 (leucine rich repeat containing 45)
- MARCHF7 (membrane associated ring-CH-type finger 7)
- MCL1 (MCL1 apoptosis regulator, BCL2 family member)
- METRNL (meteorin like, glial cell differentiation regulator)
- MGA (MAX dimerization protein MGA)
- MIEF2 (mitochondrial elongation factor 2)
- MIEN1 (migration and invasion enhancer 1)
- MOSPD3 (motile sperm domain containing 3)
- MYLK (myosin light chain kinase)
- NCOA1 (nuclear receptor coactivator 1)
- NDUFA7 (NADH:ubiquinone oxidoreductase subunit A7)
- NDUFB8 (NADH:ubiquinone oxidoreductase subunit B8)
- NFE2L1 (NFE2 like bZIP transcription factor 1)
- NGFR (nerve growth factor receptor)
- NPW (neuropeptide W)
- NR1D2 (nuclear receptor subfamily 1 group D member 2)
- OSGIN2 (oxidative stress induced growth inhibitor family member 2)
- PAIP2 (poly(A) binding protein interacting protein 2)
- PAQR7 (progestin and adipoQ receptor family member 7)
- PCLAF (PCNA clamp associated factor)
- PEX5 (peroxisomal biogenesis factor 5)
- PHLPP2 (PH domain and leucine rich repeat protein phosphatase 2)
- PIGO (phosphatidylinositol glycan anchor biosynthesis class O)
- PIP (prolactin induced protein)
- PLAAT3 (phospholipase A and acyltransferase 3)
- PLD6 (phospholipase D family member 6)
- PLXNA3 (plexin A3)
- POMT2 (protein O-mannosyltransferase 2)
- PPM1L (protein phosphatase, Mg2+/Mn2+ dependent 1L)
- PPT2 (palmitoyl-protein thioesterase 2)
- PROCR (protein C receptor)
- PRR11 (proline rich 11)
- PTBP1 (polypyrimidine tract binding protein 1)
- PTMA (prothymosin alpha)
- RAD52 (RAD52 DNA repair protein)
- REEP1 (receptor accessory protein 1)
- RHBDD2 (rhomboid domain containing 2)
- RHOA (ras homolog family member A)
- RNF115 (ring finger protein 115)
- RNF139 (ring finger protein 139)
- RNF145 (ring finger protein 145)
- RNF26 (ring finger protein 26)
- RTN2 (reticulon 2)
- SARAF (store-operated calcium entry associated regulatory factor)
- SCD (stearoyl-CoA desaturase)
- SDC4 (syndecan 4)
- SDF4 (stromal cell derived factor 4)
- SELENOF (selenoprotein F)
- SELENOK (selenoprotein K)
- SHFL (shiftless antiviral inhibitor of ribosomal frameshifting)
- SLC26A11 (solute carrier family 26 member 11)
- SLC26A2 (solute carrier family 26 member 2)
- SLC2A4RG (SLC2A4 regulator)
- SLC4A11 (solute carrier family 4 member 11)
- SLC6A6 (solute carrier family 6 member 6)
- SLC6A8 (solute carrier family 6 member 8)
- SLCO4A1 (solute carrier organic anion transporter family member 4A1)
- SMIM19 (small integral membrane protein 19)
- SNX13 (sorting nexin 13)
- SPSB3 (splA/ryanodine receptor domain and SOCS box containing 3)
- SRCIN1 (SRC kinase signaling inhibitor 1)
- STEAP1 (STEAP family member 1)
- STMN1 (stathmin 1)
- STYK1 (STY kinase 1)
- SYN2 (synapsin II)
- SYNE4 (spectrin repeat containing nuclear envelope family member 4)
- TACSTD2 (tumor associated calcium signal transducer 2)
- TMBIM6 (transmembrane BAX inhibitor motif containing 6)
- TMEM126B (transmembrane protein 126B)
- TMPPE (transmembrane protein with metallophosphoesterase domain)
- TMX2 (thioredoxin related transmembrane protein 2)
- TOP2A (DNA topoisomerase II alpha)
- TOR4A (torsin family 4 member A)
- TROAP (trophinin associated protein)
- TSPAN14 (tetraspanin 14)
- TSPAN6 (tetraspanin 6)
- TSPOAP1 (TSPO associated protein 1)
- TTLL4 (tubulin tyrosine ligase like 4)
- TXNL4B (thioredoxin like 4B)
- TYMS (thymidylate synthetase)
- UBE2B (ubiquitin conjugating enzyme E2 B)
- UBE2S (ubiquitin conjugating enzyme E2 S)
- UGCG (UDP-glucose ceramide glucosyltransferase)
- VIM (vimentin)
- WASHC3 (WASH complex subunit 3)
- WLS (Wnt ligand secretion mediator)
- ZG16B (zymogen granule protein 16B)
- ZNF106 (zinc finger protein 106)
- ZNF296 (zinc finger protein 296)
- ZNF354B (zinc finger protein 354B)
- ZNF484 (zinc finger protein 484)
- ZNF57 (zinc finger protein 57)

Gene set: Succinobucol
